Organism: Homo sapiens
Source: Harmonizome dataset LINCS L1000 CMAP Chemical Perturbation Consensus Signatures
Set type: small molecule perturbation
Association: gene-small molecule associations by differential expression of gene following small molecule perturbation
Measurement: gene expression by L1000 assay

Increased expression (62):
FASTKD5 NFATC4 GRB7 SPRED2 ANKEF1 IDH3B VPS16 OVOL2 RPS4Y1 DDRGK1 ATRN MKKS KCNMA1 MMP13 KANSL3 GLUD1 PSD3 BTBD3 LZTS3 SERINC3 MAVS TOPORS GLUL MACO1 SERPINI1
MXD1 UBA7 RAB13 MAP7 SLC28A3 SHB SKIC2 ARHGAP35 NSFL1C HIF3A SREBF1 EDIL3 DDX1 HIVEP1 DCTN4 ZNF395 ZNF415 GOLIM4 SYNDIG1 DYNC1I1 ASH1L C1orf159 GRIA3 TAPBP ASPN
OLFML2B ZBTB22 PPIL6 FRS2 APOL2 CERS6 PEX26 SNAP91 DNAJC28 COL8A2 RGS7 CASP2

Decreased expression (43):
SCRN1 FCGR2B XIC ZNHIT6 MSRB1 OR7A10 TMEM156 COTL1 EPHA7 EIF2B1 CALCR CHCHD3 KCNMB1 TRAT1 FRMD4A MGAT2 TYMS NR2F2 LAMA4 TRPC6 RRP15 MEOX2 GPR65 GALC WDR77
CD27 PTDSS1 MAGEH1 OGG1 NIBAN1 CYBC1 GDF11 SIGLEC7 ARL5A BAZ1A LY9 MYD88 PSMD7 LAG3 TMEM121 PLA2G15 TACSTD2 NKG7

Set: BRD-K79407655
